SLC26A2
Homo sapiens, CM4AI KOLF21J CRISPRi Gene Perturbation Atlas, Harmonizome

Up-regulated genes (199):
NUTM2A, AMHR2, SNTN, IL16, RAET1E, MROH2A, TNNI1, SCIMP, IL20RB, AGTR1, PROZ, VGLL3, CEACAM20, ZNF575, LRRC73, ITK, CD160, CHI3L2, CNTF, FOXP3, DMRT1, PROB1, CDC45, FAM237A, GPRC5A,
TIMD4, TNFSF14, PCDHGA12, FCMR, CHRNA6, YME1L1, ANKS1B, PLAAT4, TTLL8, EPHA6, MTERF2, NOTUM, SIGLEC15, TMPPE, OR2L2, TAF5L, NOBOX, TRIM50, PLEC, KCNT1, SULT1A3, RBMS3, VSX2, RAC2, BBOX1,
MZB1, ALG11, MYZAP, GRAPL, STOML3, OR2J3, SLC39A11, JSRP1, ATP13A4, CAGE1, NPC1L1, ST18, GPR6, SLX4, TTR, P2RY2, BCL2L15, ZC2HC1B, WNT4, TBC1D26, PTH, IGLL1, MYO6, ROM1, RFPL3,
EGFL8, FRMD7, CELA1, CRH, RALGAPA2, GBA3, EIF4B, PARP15, SLC39A12, EHBP1, VSIR, KCNJ1, UCP3, SLITRK1, ROPN1B, CLEC2B, APOBEC4, SPDYC, ABCC12, ZNF593OS, NSDHL, CREB3L3, FAM186A, CCDC154, SPMIP2,
OTP, SUPT6H, MEIG1, APLNR, NAV3, SDK1, DRC7, PAOX, ZEB2, NDUFA12, ADGRG6, NRGN, CD300LF, CLEC20A, TACR1, MYBPHL, TOMM20L, CYP26B1, HUS1B, FAM90A12, SLC2A12, RAB38, KIF22, BTBD18, BMP3,
C1orf141, GSC2, IL23R, ADIG, PABPC1L2A, CCDC27, NCDN, UBB, RAB40AL, FAM240A, USP50, BCAT1, EP400, IKZF5, PRND, KCNJ5, TRPV5, GOLGA8J, PHGR1, ATP6V1C1, FRK, FAM177B, NECTIN4, EIF3CL, FATE1,
SPDEF, ADGRB1, CCDC51, SUN3, PAX2, PLIN1, SLFN12L, UBA1, SLC7A9, LRTM2, KLHL38, PLAAT2, NSUN3, ADAT2, RABGGTA, GLI2, MAGEB3, TRAM1, LHFPL7, B3GAT3, THSD8, RNF17, AWAT1, CDC16, CFHR4,
TMEM158, TRIM15, SMPX, CHRND, ATP1A4, ATP7B, SPDYE8, GGT5, ANGPTL8, TNFAIP3, LOC107986837, SPNS3, PLVAP, CD164L2, TNFSF10, DBH, KLHL13, SEPTIN11, TGM5, MAP1LC3C, RFPL1, KCNJ4, MAEL, OR52N4
